Experiment: ZXDC KD HUMAN GSE45417 CREEDSID GENE 531 DOWN
Species: Homo sapiens
Database: ChEA3 benchmark signatures
Content: genes that go down after a single transcription factor is knocked out, knocked down or overexpressed (GEO study)

Genes (315):
ABCA13, ABCG5, ABHD13, ABRAXAS1, ACADSB, ACKR4, ACTL9, ADAM1A, AGL, AGPAT5, AKAP7, ALG1, ALG10B, ALKBH8, ALOX12, ANKRD36, ANKRD36C, ANKRD44-IT1, ANKS4B, ARR3, ARSG, ART3, ASAP1-IT1, ASB15, ASCL2,
B3GLCT, BBS10, BEND6, BTBD8, C5AR1, CACNA2D3, CACNB4, CCDC138, CCDC144BP, CCDC81, CD302, CDC42BPB, CDKAL1, CECR7, CEMIP2, CENPC, CENPK, CEP135, CEP97, CFAP44, CFLAR-AS1, CHAC2, CHST15, CLGN, CLTRN,
CTHRC1, CYP1B1-AS1, CYP7B1, DBR1, DCAF4L1, DCSTAMP, DEPDC1B, DHFR2, DLEU2, DLGAP4-AS1, DNAAF2, DNAAF4, DOCK4-AS1, DPY19L2P2, DUSP5, DUSP6, EEA1, EHHADH, ELL3, EMB, EMBP1, EML1, ENTPD3-AS1, EOGT, EP300-AS1,
EPHA1, EPHA1-AS1, ERV3-2, ESCO2, ESF1, ETAA1, ETFRF1, F13A1, F2R, FAHD2CP, FAM106A, FAM170A, FAM178B, FAM215A, FAM230C, FANCL, FBXO15, FGD4, FGF7, FHL2, FIRRE, FRMPD1, FSD1L, GABRE, GAPT,
GASK1A, GBP3, GEN1, GIMAP6, GJA3, GLIPR1, GPAT3, GPR18, GRHL1, GSPT2, GTF2H3, GUSBP2, GZMA, H1-3, H2AC16, H2BC3, H2BC7, H3C10, H4C1, H4C4, HADHAP1, HDC, HELLS, HMGN5, HTR7P1,
HTRA4, ICMT-DT, IFT70B, IGDCC4, IGLL1, IL18, IL22RA2, IL38, INPP4B, INTS7, IQUB, IRAK1BP1, JAKMIP2-AS1, KCNA3, KCNQ5, KIF11, KLHL13, KRT13, LACC1, LINC00597, LINC01093, LINC01282, LOH12CR2, LPAR4, LRRC34,
LRRC58, LRRC63, LRRC70, LRRCC1, LYRM7, MAB21L3, MAGOHB, MAP7, MATCAP2, MBLAC2, MED4, MICAL2, MID1, MINDY2, MIR17HG, MIR186, MMP26, MOK, MROCKI, MRPL19, MSTN, MYPN, NABP1, NANOG, NFE2L3,
NID2, NLRP7, NPFFR2, NRXN2, NUBPL, OLFML2A, OLR1, OR8D2, OTUD6B, OXGR1, OXTR, PAN3-AS1, PAQR3, PARP8, PDZK1, PGBD1, PHAX, PHOSPHO2, PIGM, PIGW, PIH1D2, PLEKHA8P1, PLEKHH1, PLG, PLGLA,
PLP1, PLS1, PMS2P4, POC1B, PPM1N, PRICKLE2-AS3, PRKACB, PRKAR2B, PRKXP1, PRMT6, PRSS12, PSD3, PTGR2, PTPN4, PTX3, PXT1, PYHIN1, RAD9B, RBM26-AS1, RBMXL1, ROBO3, RPS10, RPS4XP6, RRP15, RSAD2,
RXYLT1, SAMD9, SAXO2, SCHIP1, SDCBP2-AS1, SDHAF3, SEC14L1P1, SELL, SENP7, SEPTIN7P9, SERPINI1, SGCE, SGMS1, SIGLEC10, SIKE1, SIRPB2, SLC14A1, SLC27A2, SLC51A, SLPI, SMIM24, SMIM30, SMTNL2, SNHG14, SNHG5,
SP140, SPAST, SPMIP8, SRFBP1, SSX5, SUGCT, SYNC, SYNGR3, TAFA2, TASP1, TBC1D32, TDRD9, TGFB1I1, TM6SF1, TMA16, TMEFF1, TMEM44-AS1, TMEM52B, TMLHE-AS1, TNFSF4, TPT1P8, TRIM23, TRMT10A, TSPAN2, TTF2,
TXNL1, UCN3, UNG, USP44, WDR76, YEATS4, YTHDC2, ZDBF2, ZEB1-AS1, ZNF165, ZNF239, ZNF248, ZNF260, ZNF267, ZNF268, ZNF271P, ZNF280C, ZNF285, ZNF33B, ZNF37A, ZNF37BP, ZNF404, ZNF430, ZNF432, ZNF566,
ZNF57, ZNF600, ZNF623, ZNF655, ZNF658, ZNF675, ZNF680, ZNF708, ZNF780A, ZNF804A, ZNF816, ZNF850, ZNG1F, ZSCAN16, ZXDC
